MGS506 Human male right ventricle arrhythmogenic right ventricular cardiomyopathy v nonfailing GSE29819
Homo sapiens, Enrichr library SysMyo Muscle Gene Sets

Study: GSE29819
Set type: genes differentially expressed in disease samples or models against controls
Resource: http://sys-myo.rhcloud.com/

Down-regulated or lower (5):
- CCL11 (C-C motif chemokine ligand 11)
- CCL2 (C-C motif chemokine ligand 2)
- EMP3 (epithelial membrane protein 3 (MAM blood group))
- PHLDA2 (pleckstrin homology like domain family A member 2)
- PSMB8 (proteasome 20S subunit beta 8)
